Organism: Homo sapiens
Source: Harmonizome dataset NIBR DRUG-seq U2OS MoA Box Gene Expression Profiles
Set type: drug perturbation
Association: gene-drug perturbation associations by differential expression of gene following drug perturbation
Measurement: gene expression by RNA-seq

Increased expression (19):
PPDPF, BUD31, THOC6, TNNT1, COPZ1, RPL18, FAU, UCK2, RPS7, RPL31, SLTM, NDUFA11, ATP5MF, RPS29, ATOX1, FBXW5, APRT, CBX1, RPL37A

Decreased expression (10):
- INO80 (INO80 complex ATPase subunit)
- HPCAL1 (hippocalcin like 1)
- EIF4B (eukaryotic translation initiation factor 4B)
- ANAPC11 (anaphase promoting complex subunit 11)
- DPAGT1 (dolichyl-phosphate N-acetylglucosaminephosphotransferase 1)
- MMADHC (metabolism of cobalamin associated D)
- HNRNPAB (heterogeneous nuclear ribonucleoprotein A/B)
- DHRS2 (dehydrogenase/reductase 2)
- HSD17B7 (hydroxysteroid 17-beta dehydrogenase 7)
- NME1-NME2 (NME1-NME2 readthrough)

Gene set: BC-22-DS93_0.1uM
Dose=0.1uM, 4-(2-Cyano-5-ethyl-7,7,10,10-tetramethyl-8,9-dihydronaphtho[2,3-b][1,5]benzodiazepin-12-yl)-2-fluorobenzoic acid, Retinoid RXRalpha Antagonists targeting RXRA (Novartis, 23626229)
Link: https://pubchem.ncbi.nlm.nih.gov/compound/23626229
